Set: Bcl11b Regulated Genes In Mouse Striatal Cells GSE31096
Species: Homo sapiens
Database: Enrichr library HDSigDB Human 2021
Study: GSE31096
Set type: gene signatures collected for Huntington's disease research
Resource: https://www.hdinhd.org/

Genes (99):
CCL4, CCL4L2, RGCC, RBM47, GRHL2, TRPM6, GBP7, EDNRA, ARPP21, USP18, TP53INP1, H2BC18, LPIN1, CHCHD2P9, MAL, DPYSL4, H2BC13, GLB1, RAB7B, LCE3A, SERPINB2, SVOP, CXCR6, FOS, RBP7,
PIK3IP1, NRBP2, TNXA, ARTN, LCE3B, CDSN, LCE3D, KLRD1, CKMT1B, RBFOX1, P2RX7, CKMT1A, CHST1, VGF, TGFBR1, GBP4, ROBO1, GJB2, GXYLT2, GOT1L1, INA, CHCHD2, SAMD9L, CCNO, CDKN1A,
MS4A10, CHRD, H2BC5, MAFF, SULT4A1, DCN, PITX2, SLC17A8, APPL2, SERTAD4, IL6, CXCL10, CBS, FAM76A, RAB32, FAM180A, LCE3C, FST, GPER1, SCN3B, TEK, TNXB, TSPOAP1, MMP13, MX2,
CCL4L1, CH25H, LCE3E, CLIC6, APOBEC1, BCAR3, RXFP3, ZNF750, PRELP, MX1, MAPK12, ATF3, FAS, IL17RD, PTX3, RGS4, COL7A1, FOXC2, NCALD, USP41P, CPZ, ADAMTS18, VASN, PTPRD
